Set: SCO2
Species: Homo sapiens
Database: Harmonizome dataset CM4AI KOLF21J CRISPRi Gene Perturbation Atlas
Description: SCO2 cytochrome c oxidase assembly protein. Cytochrome c oxidase (COX) catalyzes the transfer of electrons from cytochrome c to molecular oxygen, which helps to maintain the proton gradient across the inner mitochondrial membrane that is necessary for aerobic ATP production. Human COX is a multimeric protein complex that requires several assembly factors; this gene encodes one of the COX assembly factors. The encoded protein is a metallochaperone that is involved in the biogenesis of cytochrome c oxidase subunit II. Mutations in this gene are associated with fatal infantile encephalocardiomyopathy and myopia 6. [provided by RefSeq, Oct 2014] (NCBI Entrez Gene Database, 9997)
Set type: gene perturbation
Association: gene-gene perturbation associations by differential expression of gene A following perturbation of gene B
Measurement: gene expression by RNA-seq

Increased expression (296):
SPMIP8, FGF9, BTBD18, VWC2L, CHRDL2, OXER1, GPRC5A, LY6G5C, NTSR1, DCAF12L1, GRIN1, PPP1R14C, VSTM1, CPLX4, VSTM2B, RHCG, TMPRSS7, ACSL5, SYT15, ZIC4, MSX1, IDO2, ZBTB12, SLC26A7, CELF6,
GPR22, NPIPA5, EPHA5, PENK, NBPF20, HSD11B1, MMAA, OR4D1, FNDC1, SLC17A7, PCDHB9, FAM180B, SLC26A9, ABLIM3, RRAD, MUC6, CRB1, CAPNS2, NDST4, FAM167A, LAX1, BTN3A2, WDR38, LOC107986837, MTNR1B,
PCDHA6, RAB44, FPR3, KLHL35, GPR6, XPNPEP2, SLC6A18, PDE6A, HEPHL1, TINCR, SLC15A5, F7, TNFRSF9, TDRD1, UBA7, RGPD4, RGPD1, NUDT18, KISS1R, LRRC63, TAS2R13, TRPC5OS, ABCG5, POSTN, C6orf58,
GFAP, OLIG1, MUSK, GABRA1, MFAP4, FSD2, KCNMB1, FAIM2, REN, STRA8, C1orf105, GPR146, SPATA31H1, CES4A, DDC, MCHR1, ROPN1B, ST6GALNAC1, AANAT, CAPN9, CCER2, ALX1, PNLIPRP2, BHLHA15, GOLGA6L7,
H1-6, CIMIP2C, LINC02268, KIF1C-AS1, H2BK1, LOC124904411, SRARP, GNG5B, CTXND1, CFAP300, TBXT, VEGFD, OR2T8, SPRR2E, OR6F1, FRK, KCNT1, RNF113B, SH3TC2, TACSTD2, ZNF630, OPALIN, CXCL16, SERPINB5, CKM,
SCN10A, ASIC3, LTB, GIPR, ZPBP, TMPRSS3, IFIT1B, PROZ, ARMCX5-GPRASP2, BCO2, ZNF705D, KL, TTC22, FAM107A, CLIP4, ATP2A1, IL17REL, SLC7A4, A1CF, SLC34A3, CSDC2, LRRC38, BIN2, PRAP1, EPN3,
TRAF3IP3, MOG, MYH7B, PCDHGA3, C2CD4D, DRD5, CALB2, KLF9, WFDC1, CAMK2A, NAT16, TMEM86A, LYPD5, DES, ZP1, BCL2L15, BMX, KCNK4, ALPK1, EBF3, ECM1, NAP1L5, GCM1, FAM163A, GLT6D1,
AQP6, ANKUB1, AQP7, SRRM5, CARD6, COL17A1, OR14A2, NRSN1, TEX12, GSTA1, AMH, NOXRED1, ITGA11, BTBD19, GSC2, FAM161B, NR4A3, KCTD19, FGF4, C20orf144, FGF7, CHRNA6, IL18R1, EBI3, NLRP3,
UBXN10, P2RX2, ASCL5, PRDM9, EGR2, SPHKAP, OTOP2, VAV1, IRX1, FAM110D, TNFSF4, HIGD1C, HIC1, CTXN2, EIF2AK1, TTC21B, DPH1, LEAP2, STAC, RPUSD4, SLC8A1, ARHGAP21, CPEB2, COBL, EOLA2,
DYNLT5, FRMPD4, NGFR, ING4, VPS11, HMGCS1, PALM3, PLSCR3, SERPINE3, DEGS2, C6orf120, MATR3, SHD, ZNF554, SPHK2, DNAH2, CREG2, CHD5, ADK, CDKN1C, RPE, DOCK6, PIP5KL1, DPH2, RGP1,
ANKZF1, GPR171, CCDC68, ARHGEF25, SELENBP1, CFAP100, NACAD, BRINP3, CCDC60, SHISA7, POGK, GPS2, CAMK1D, SLC4A8, PDE3B, SURF6, MAP7D3, CDH13, GAPVD1, FBXO27, NID2, LAMA1, SMYD3, ACTN3, KLRG1,
SART3, SLC25A51, ESRRA, MYBBP1A, ABCB9, TAF1D, BANF1, OCLN, ASPHD1, TSPAN5, DNAH5, LAYN, MOSPD1, WTAP, KLHDC4, HEG1, DEMA1, MCUB, ZNF845, PRRC2B, FAM221A

Decreased expression (119):
- EFCAB5 (EF-hand calcium binding domain 5)
- H2AC4 (H2A clustered histone 4)
- ARAP2 (ArfGAP with RhoGAP domain, ankyrin repeat and PH domain 2)
- MTNR1A (melatonin receptor 1A)
- TCF24 (transcription factor 24)
- PCDH19 (protocadherin 19)
- NPIPB4 (nuclear pore complex interacting protein family member B4)
- SIRT2 (sirtuin 2)
- MPZ (myelin protein zero)
- SCUBE3 (signal peptide, CUB domain and EGF like domain containing 3)
- ANGPTL2 (angiopoietin like 2)
- SLC75A1 (solute carrier family 75 member 1)
- CDK2AP1 (cyclin dependent kinase 2 associated protein 1)
- HIRIP3 (HIRA interacting protein 3)
- PON3 (paraoxonase 3)
- CFAP70 (cilia and flagella associated protein 70)
- KCNE3 (potassium voltage-gated channel subfamily E regulatory subunit 3)
- CPT1B (carnitine palmitoyltransferase 1B)
- SLC16A6 (solute carrier family 16 member 6)
- TUBB8 (tubulin beta 8 class VIII)
- RASSF6 (Ras association domain family member 6)
- RSPO2 (R-spondin 2)
- SFXN3 (sideroflexin 3)
- TP73 (tumor protein p73)
- TXLNB (taxilin beta)
- H4C13 (H4 clustered histone 13)
- SEPTIN4 (septin 4)
- ATP5MJ (ATP synthase membrane subunit j)
- YPEL4 (yippee like 4)
- VASN (vasorin)
- SMTNL1 (smoothelin like 1)
- PRDM7 (PR/SET domain 7)
- GDF9 (growth differentiation factor 9)
- INAFM1 (InaF motif containing 1)
- OAS3 (2'-5'-oligoadenylate synthetase 3)
- TMEM59L (transmembrane protein 59 like)
- ERAS (ES cell expressed Ras)
- SPDYE6 (speedy/RINGO cell cycle regulator family member E6)
- ALDH1A1 (aldehyde dehydrogenase 1 family member A1)
- HCLS1 (hematopoietic cell-specific Lyn substrate 1)
- PKLR (pyruvate kinase L/R)
- C22orf15 (chromosome 22 open reading frame 15)
- SLA (Src like adaptor)
- CCNI2 (cyclin I family member 2)
- RSPH14 (radial spoke head 14 homolog)
- GLRB (glycine receptor beta)
- SPEF1 (sperm flagellar and cilia associated 1)
- SLCO2A1 (solute carrier organic anion transporter family member 2A1)
- TNNI3K (TNNI3 interacting kinase)
- MRAP (melanocortin 2 receptor accessory protein)
- RASA4 (RAS p21 protein activator 4)
- CDC42EP5 (CDC42 effector protein 5)
- TFCP2L1 (transcription factor CP2 like 1)
- MMRN2 (multimerin 2)
- HCK (HCK proto-oncogene, Src family tyrosine kinase)
- KIF19 (kinesin family member 19)
- SPSB1 (splA/ryanodine receptor domain and SOCS box containing 1)
- HRC (histidine rich calcium binding protein)
- SMAD3 (SMAD family member 3)
- KBTBD11 (kelch repeat and BTB domain containing 11)
- ZNG1F (Zn regulated GTPase metalloprotein activator 1F)
- ANKRD35 (ankyrin repeat domain 35)
- SSB (small RNA binding exonuclease protection factor La)
- USP46 (ubiquitin specific peptidase 46)
- MEST (mesoderm specific transcript)
- ANKRD13C (ankyrin repeat domain 13C)
- ISOC2 (isochorismatase domain containing 2)
- HNRNPA2B1 (heterogeneous nuclear ribonucleoprotein A2/B1)
- ESD (esterase D)
- TDRD5 (tudor domain containing 5)
- B3GALT6 (beta-1,3-galactosyltransferase 6)
- SRSF6 (serine and arginine rich splicing factor 6)
- ALPL (alkaline phosphatase, biomineralization associated)
- UAP1 (UDP-N-acetylglucosamine pyrophosphorylase 1)
- H4C16 (H4 histone 16)
- TNIK (TRAF2 and NCK interacting kinase)
- HINT1 (histidine triad nucleotide binding protein 1)
- SLCO1A2 (solute carrier organic anion transporter family member 1A2)
- NRSN2 (neurensin 2)
- GCC1 (GRIP and coiled-coil domain containing 1)
- ZNF892 (zinc finger protein 892)
- DNAJC4 (DnaJ heat shock protein family (Hsp40) member C4)
- AKT1S1 (AKT1 substrate 1)
- ZNF438 (zinc finger protein 438)
- TENT4B (terminal nucleotidyltransferase 4B)
- NAE1 (NEDD8 activating enzyme E1 subunit 1)
- CAPN2 (calpain 2)
- L3HYPDH (trans-L-3-hydroxyproline dehydratase)
- SLC7A8 (solute carrier family 7 member 8)
- UPRT (uracil phosphoribosyltransferase homolog)
- COX7C (cytochrome c oxidase subunit 7C)
- NECTIN2 (nectin cell adhesion molecule 2)
- EYA1 (EYA transcriptional coactivator and phosphatase 1)
- SESN3 (sestrin 3)
- MCEE (methylmalonyl-CoA epimerase)
- SLC8B1 (solute carrier family 8 member B1)
- CDR2 (cerebellar degeneration related protein 2)
- MAGI2 (membrane associated guanylate kinase, WW and PDZ domain containing 2)
- HNRNPA1 (heterogeneous nuclear ribonucleoprotein A1)
- CDYL (chromodomain Y like)
- SRSF2 (serine and arginine rich splicing factor 2)
- ZDHHC21 (zDHHC palmitoyltransferase 21)
- C8orf76 (chromosome 8 open reading frame 76)
- MCF2L2 (MCF.2 cell line derived transforming sequence-like 2)
- CGRRF1 (cell growth regulator with ring finger domain 1)
- SARAF (store-operated calcium entry associated regulatory factor)
- DISP3 (dispatched RND transporter family member 3)
- FLYWCH2 (FLYWCH family member 2)
- ENTR1 (endosome associated trafficking regulator 1)
- IKBKG (inhibitor of nuclear factor kappa B kinase regulatory subunit gamma)
- PPFIA2 (PPFI scaffold protein A2)
- GOLIM4 (golgi integral membrane protein 4)
- P3H1 (prolyl 3-hydroxylase 1)
- GYG1 (glycogenin 1)
- NSFL1C (NSFL1 cofactor)
- NNAT (neuronatin)
- POLR3H (RNA polymerase III subunit H)
- BCL11A (BCL11 transcription factor A)
- FERMT1 (FERM domain containing kindlin 1)
